# DTD2

Organism: Homo sapiens
Source: CM4AI KOLF21J CRISPRi Gene Perturbation Atlas, Harmonizome

Up-regulated genes (199):
PROP1 POTEF TMEM273 PCDHGB3 DLX5 TRIM67 AVPR1B PPP3CA ZNF114 PLA1A MTNR1B WNT11 ZFP57 ACTG1 FAM227B GATA3 TBCC SPATA31E1 KRR1 CACNG3 VWA8 PDPR TGM5 PPP1R27 CLDN9
IL16 GSTM5 STYXL2 CPLX4 BSND PRR18 AMER3 ADRA1B KHDC3L CCDC38 TPH2 ANKRD30A SUMO2 GRIK3 ERCC6L ITGA7 H3C3 APOL3 IL1R2 SYT15 RGS21 TNFSF15 GDF6 EOMES CCNB3
CIRBP SH3TC1 MMAB DIMT1 TREH ANKK1 COQ5 DIO3 SLC15A4 SNX5 SDR9C7 C3AR1 FOXL2NB ABCC9 S100P DMP1 IL21 TPH1 HLA-DRB5 P2RX2 MTDH GOLGA7B MUC7 DLL4 TOX4
TESPA1 CHAD AXDND1 FOXC1 HBG2 MAGEA9 SPAG1 SLC37A2 FAM3D BAAT NR2E1 C3orf22 UBC DSPP ST18 MAGEA2 SPEF1 TMEM95 SLC22A16 SULT2A1 NXPE2 HBZ TULP2 DPEP2NB RHOJ
CRYGC TMEM52B MOBP GCM1 ACVRL1 PARD6G C19orf53 CSAG1 NUP153 DDX28 CDCA7L SRSF9 HGFAC IL27 CGB2 ALOX5AP PRG4 TBC1D10C TMPRSS6 PDIA2 LIX1 NFILZ AFF4 FBH1 VWA7
GRHL3 FITM1 AP4S1 CYP2E1 CYP4F12 SLC45A2 MB SBK3 SELE NDP OR4F17 CFAP276 CIMIP3 CCNI2 CT45A1 POLA2 ASCL5 REEP5 GBGT1 IL5 ICAM2 ANXA5 ATP6V0D2 TEX13B ACR
SLC30A2 ZSWIM2 ASB12 KLHL20 CDC23 CFAP45 NFIA MS4A3 WFDC10A TBX22 TMEM270 SELL PPP1R26 TNFRSF9 PLIN1 HMX3 VSX1 HCRTR2 GRAP2 NOTUM TACR2 ZSCAN4 DAGLB IL2RA FGF1
WDR97 LYVE1 GIMAP4 B3GNT8 FAM90A12 PPME1 F13B CCDC197 LOC124905976 GGT5 CXorf58 SEMA6D OIT3 GARIN5B FBXO47 TAGLN3 SLC13A1 PDF GPR26 ADH1B FGR CRYBB3 RPF1 OR52L1
